CPC005 A375 6H-dilazep dihydrochloride-10.0
Homo sapiens, Enrichr library LINCS L1000 Chem Pert

Set type: genes differentially expressed after treatment with a drug or compound
Resource: https://clue.io/

Up-regulated or higher (42):
- ABCA5 (ATP binding cassette subfamily A member 5)
- ABI2 (abl interactor 2)
- ACTR1A (actin related protein 1A)
- ALDH18A1 (aldehyde dehydrogenase 18 family member A1)
- ANK1 (ankyrin 1)
- AOX1 (aldehyde oxidase 1)
- APOE (apolipoprotein E)
- BCL7A (BAF chromatin remodeling complex subunit BCL7A)
- BLOC1S1 (biogenesis of lysosomal organelles complex 1 subunit 1)
- C1orf54 (chromosome 1 open reading frame 54)
- CCDC40 (coiled-coil domain 40 molecular ruler complex subunit)
- CD33 (CD33 molecule)
- CMPK1 (cytidine/uridine monophosphate kinase 1)
- CPS1 (carbamoyl-phosphate synthase 1)
- CSHL1 (chorionic somatomammotropin hormone like 1)
- CSPG4 (chondroitin sulfate proteoglycan 4)
- CYP2A7 (cytochrome P450 family 2 subfamily A member 7)
- DCTD (dCMP deaminase)
- DCUN1D4 (defective in cullin neddylation 1 domain containing 4)
- EI24 (EI24 autophagy associated transmembrane protein)
- EPOR (erythropoietin receptor)
- GOLGB1 (golgin B1)
- GRTP1 (growth hormone regulated TBC protein 1)
- GUCY1B1 (guanylate cyclase 1 soluble subunit beta 1)
- HESX1 (HESX homeobox 1)
- IGHM (immunoglobulin heavy constant mu)
- KIF18B (kinesin family member 18B)
- LHX1 (LIM homeobox 1)
- NOTCH1 (notch receptor 1)
- PPFIBP2 (PPFIB scaffold protein 2)
- PPIA (peptidylprolyl isomerase A)
- PPP1R17 (protein phosphatase 1 regulatory subunit 17)
- SMC1A (structural maintenance of chromosomes 1A)
- TM4SF1 (transmembrane 4 L six family member 1)
- ZNF783 (zinc finger protein 783)
- ZNF787 (zinc finger protein 787)
- ZNF79 (zinc finger protein 79)
- ZNHIT2 (zinc finger HIT-type containing 2)
- ZNHIT3 (zinc finger HIT-type containing 3)
- ZNHIT6 (zinc finger HIT-type containing 6)
- ZSCAN12 (zinc finger and SCAN domain containing 12)
- ZYX (zyxin)

Down-regulated or lower (43):
- TIMP2 (TIMP metallopeptidase inhibitor 2)
- WASHC3 (WASH complex subunit 3)
- PCM1 (pericentriolar material 1)
- OR10J1 (olfactory receptor family 10 subfamily J member 1)
- CALY (calcyon neuron specific vesicular protein)
- CDC14B (cell division cycle 14B)
- APEH (acylaminoacyl-peptide hydrolase)
- NRL (neural retina leucine zipper)
- FAM149B1 (family with sequence similarity 149 member B1)
- ATG3 (autophagy related 3)
- ITGA2B (integrin subunit alpha 2b)
- ACOT7 (acyl-CoA thioesterase 7)
- CD86 (CD86 molecule)
- HFE (homeostatic iron regulator)
- FTSJ1 (FtsJ RNA 2'-O-methyltransferase 1)
- AURKA (aurora kinase A)
- AOX1 (aldehyde oxidase 1)
- ENPP1 (ectonucleotide pyrophosphatase/phosphodiesterase 1)
- GPR137 (G protein-coupled receptor 137)
- EIF1AX (eukaryotic translation initiation factor 1A X-linked)
- DDX28 (DEAD-box helicase 28)
- CDKN2D (cyclin dependent kinase inhibitor 2D)
- ADRB3 (adrenoceptor beta 3)
- POP4 (POP4 ribonuclease P/MRP subunit)
- NOS3 (nitric oxide synthase 3)
- INTS9 (integrator complex subunit 9)
- CACNA1I (calcium voltage-gated channel subunit alpha1 I)
- ADAM17 (ADAM metallopeptidase domain 17)
- GABRR2 (gamma-aminobutyric acid type A receptor subunit rho2)
- ACAA1 (acetyl-CoA acyltransferase 1)
- PDLIM4 (PDZ and LIM domain 4)
- CACNB1 (calcium voltage-gated channel auxiliary subunit beta 1)
- NCR1 (natural cytotoxicity triggering receptor 1)
- AKT1 (AKT serine/threonine kinase 1)
- RECK (reversion inducing cysteine rich protein with kazal motifs)
- ZNF821 (zinc finger protein 821)
- PGAM1 (phosphoglycerate mutase 1)
- ATP6V1C1 (ATPase H+ transporting V1 subunit C1)
- L1CAM (L1 cell adhesion molecule)
- IGSF3 (immunoglobulin superfamily member 3)
- IGF2R (insulin like growth factor 2 receptor)
- IDUA (alpha-L-iduronidase)
- PPWD1 (peptidylprolyl isomerase domain and WD repeat containing 1)
